Organism: Homo sapiens
Source: Harmonizome dataset LINCS L1000 CMAP Signatures of Differentially Expressed Genes for Small Molecules
Set type: small molecule perturbation
Association: gene-small molecule associations by differential expression of gene following small molecule perturbation
Measurement: gene expression by L1000 assay

Increased expression (45):
MAP1B MYC XBP1 CXCL14 DHCR7 KLF4 CEP57 CEBPG HMOX1 ZNF451 SLC7A11 MTHFD2 CDKN1B CYP51A1 FTH1 ASNS ABHD4 TXNRD1 SLC3A2 DNAJB9 DDIT4 TCF4 RELB TRIM16 GAB2
GFPT1 NFIL3 HMGCS1 KDM3A AKR1C1 SCD HERPUD1 SQSTM1 RNMT TAF1D GNAS ICAM1 DST MYO10 FADS1 PALLD SFRP4 SLC7A1 HMGCR 1060P11.3

Decreased expression (23):
- B3GNT1
- BCHE (butyrylcholinesterase)
- CD14 (CD14 molecule)
- CDKN2A (cyclin dependent kinase inhibitor 2A)
- FCN1 (ficolin 1)
- GNG11 (G protein subunit gamma 11)
- HPRT1 (hypoxanthine phosphoribosyltransferase 1)
- ID1 (inhibitor of DNA binding 1)
- KCNJ16 (potassium inwardly rectifying channel subfamily J member 16)
- KIF20A (kinesin family member 20A)
- NETO2 (neuropilin and tolloid like 2)
- NTS (neurotensin)
- PCP4 (Purkinje cell protein 4)
- PGAM1 (phosphoglycerate mutase 1)
- PGK1 (phosphoglycerate kinase 1)
- POSTN (periostin)
- RTN2 (reticulon 2)
- SDC2 (syndecan 2)
- SORL1 (sortilin related receptor 1)
- THAP11 (THAP domain containing 11)
- TNNT1 (troponin T1, slow skeletal type)
- TP53TG1 (TP53 target 1)
- TSPAN12 (tetraspanin 12)

Set: BRD-K78122587_-666_HEPG2_6.0_h_10.0_um
